Hek293T Overexpressing Tet1-Fl Tet1-Alt GSE93619 2
Homo sapiens, Enrichr library RNAseq Automatic GEO Signatures Human

Study: GSE93619
Set type: genes differentially expressed between conditions of a GEO RNA-seq study

Up-regulated or higher (250):
AARS1, ABHD14B, ACCS, ACSF2, ACVRL1, ADCY7, ADM2, AHNAK2, AJUBA, AL513122.1, ALDH16A1, ALDH1A3, ALDH1L2, ALDH6A1, ALDOC, ALS2CL, ANK2, AP000350.10, AP000936.1, APEH, ARHGEF40, ARHGEF6, ARMCX7P, ARPIN, ARRDC4,
ASNS, ASS1, ATF3, ATF4, ATF6B, ATP8A1, BBC3, BCAT1, BCHE, BLTP3A, BMF, BTBD8, C19orf81, C1RL, C6orf120, CALCOCO1, CAMK2G, CDH23, CEBPB, CEBPG, CFAP263, CH17-264B6.3, CHAC1, CLIC4, CLSTN3,
CLUL1, CNTN1, COL3A1, COL6A2, COX6A1P2, CRABP2, CRAT, CREB3L4, CTDSP1, CTH, CTSH, DAAM2, DDIT3, DDIT4, DDR2, DELE1, DEPTOR, DGAT2, DHTKD1, DNAH17, DNAJC4, DNASE2, DNPH1, DPP4, DUS4L,
DYRK1B, EBF4, EEF1A1P5, EIF4EBP1, EME1, ENO4, EPHX2, ERFE, FAM86B1, FANCE, FBXL8, FEZ1, FHAD1, FTL, FUT1, FXYD6, FYN, G0S2, GALNT12, GARS1, GGACT, GOLGA8EP, GPT2, GPX8, GRB10,
GS1-184P14.2, H1-10, H2AC13, H2AC16, H2AC21, H2BC18, H2BC21, H2BC7, H2BP1, H3C14, H3C15, HAUS4, HBQ1, HDAC5, HEATR6, HERPUD1, HES1, HES4, HES5, HMGCL, HOXB9, HRK, HSD11B1L, ID4, IDH2,
IMPACT, ISL2, JDP2, KIF12, KLF15, KLF9, KLHDC2, KLHL24, KMT5C, KRTAP19-1, KYAT1, LDHD, LETMD1, LIPT2, LPIN2, LPL, LRRC8D, LSM11, MANBA, MARS1, MBNL2, MED30, MEIS3, MELTF, MIMS2,
MLC1, MOCS1, MOXD1, MRC2, MTHFD2, NAGLU, NCOA7, NDRG1, NDUFA7, NEMP2, NHSL1, NIPSNAP1, NPHP4, NRTN, NTN4, OGDHL, ORAI3, PADI2, PBXIP1, PCED1A, PCK2, PCYOX1L, PGLS, PIGP, PIGV,
PKN3, PLA2G6, PLAT, PLPP1, PLPP6, PLPP7, PNMA2, PRSS30P, PSAT1, PSME1, PSPH, PTP4A3, PTPN13, PTPRA, RAB39B, RAPGEF3, RASIP1, RBL2, RHOT1, RIMS3, RMI2, RP1-152L7.5, RP11-371E8.4, RP11-468E2.1, RP11-761N21.2,
RP4-539M6.19, RPS6KA2, SDHAF4, SEPSECS, SERPINF1, SESN2, SH2B3, SHMT2, SLC1A4, SLC2A12, SLC38A1, SLC38A2, SLC3A2, SLC43A1, SLC44A2, SLC6A9, SLC7A11, SLC7A3, SLFN5, SRP9P1, ST3GAL3, STC2, SULF1, SUMF2, TET1,
TKFC, TMEM181, TMEM187, TMEM42, TMEM54, TMEM80, TMT1A, TRAPPC6A, TRIM45, TRIOBP, TSC22D3, TSEN15, TTLL1, TUBE1, TXNIP, UNC93B1, VEGFA, VIPAS39, VLDLR, XRCC6P1, YPEL3, ZC3H6, ZFP90, ZNF33B, ZNF449

Down-regulated or lower (250):
IP6K1, SRPRA, ATAD3B, BCL6B, BICD2, MRPS17, ARL2-SNX15, PDE12, ZNF408, ZNF776, SLC20A1, LUZP1, KBTBD8, CAMSAP2, SLC30A1, UTP14A, ELOVL6, ERVK3-1, URB2, LILRB3, POLR1G, DDX31, POLR3G, EPC1, DDX6,
JMJD6, SRSF6, HNRNPD, LLPH, ZNG1E, ZNF786, ARMCX6, EMG1, HEPACAM, ZNF597, DNAJA2, CCND1, AC007192.4, TIGAR, SRSF1, WDR77, RRS1, SRSF4, WDR4, ZDHHC14, METTL16, SRRT, EIF5A2, LIG4, PHRF1,
CDC6, TRMT61A, BRMS1, ADM, GMPPB, SAP30, S1PR3, DNAJA1, PLD6, RBBP6, SCIN, TGIF2-RAB5IF, EIF5, CHML, VCPIP1, AIMP2, VGLL4, HEXIM1, INTS6, OTUD1, DNAJB1, RPF2, RNF168, KLHL18, DNALI1,
CDR2, RP11-12A20.7, MAT2A, CBX6, EXOG, ARHGAP22, OTUD4, TRA2B, RP11-38O23.4, UHMK1, RBMXL1, TDG, FAM156B, PSG2, FEM1A, RP11-325O24.5, ATP6V1G2-DDX39B, ADAMTS7P4, HSPA2, KPNA4, SPRY1, ARL4A, HAUS2, SF3B4, IRGQ,
PMM2, HYCC2, UGCG, RP11-44M6.3, ITPRIPL1, FASTKD5, P2RY11, ZNF512B, CHKA, COA7, ZNF507, SMG8, ZNF587, CLK1, SAFB2, ZNF202, FBXO30, BTBD9, BTBD7P1, LRAT, BZW1, UTP3, TENT4B, TENT5A, YTHDF2,
AMMECR1, OTUD3, MSMO1, TRMU, UTP15, ZNF419, NBPF10, RBAK, LDLR, TSSC4, HSPA8, PPTC7, GEMIN4, KBTBD6, SPOPL, ZNF8-ERVK3-1, SMNDC1, HSPA1B, QTRT2, EGLN3, RUNDC1, RPL17-C18orf32, PCBP1, DPH2, MTERF1,
HSPA1A, MANF, DNAL1, DDX17, FLVCR1, GEMIN6, RASSF3, HMOX2, PNO1, NIP7, ZNF480, DNAJC25, CCDC86, PEDS1-UBE2V1, DDX3X, DCTPP1, PRP4K, AHCTF1, GRWD1, NUP50, HSPH1, GAGE13, WT1, METTL1, PRRG3,
TATDN2, SLC1A3, LINC02693, CCR4, MEF2C, DDX56, UTP4, PPAN, ZBTB45P1, BTC, HSPA5, RRP15, CTC-479C5.12, LSG1, B4GALT5, PINX1, ZNF326, UBE2G2, RNF145, TIPIN, DNTTIP2, DYRK2, PPP2R2A, MARS2, RRP7BP,
MEPCE, DASS-161H22.6, OVGP1, CHD1, PHF23, TRMT10C, THUMPD2, DDI2, CABLES1, PGAM5, SFPQ, NAA15, PRKAB1, ZNF286B, TNRC6A, GOSR2, SPTY2D1, ADGRF3, METTL13, YOD1, NPM1P40, ZSCAN5A, TMEM192, NOP2, TWNK,
NOP16, NOL6, ZNF35, SRSF2, ASPNAT, AC009060.1, P2RX5-TAX1BP3, NCOA5, IMP4, TINCR, PRPF38B, PTRH2, RHOV, ZNF665, GOLGA3, DDX39A, POP1, MMACHC, MS4A10, PARD6B, ZBED5, DDX20, EDC3, AEN, CLP1
